Gene set: MCF7 CYC116 1ΜM 24H
Species: Homo sapiens
Database: Enrichr library Sciplex Drug Perturbation Signatures 2025
Set type: genes differentially expressed after treatment with a drug or compound
Resource: https://jaspar.elixir.no/

Up-regulated or higher (498):
ABAT, ABHD12, ACBD3, ACYP2, AEBP2, AHDC1, AHI1, AK1, AKAP11, ALCAM, ALDH18A1, ANKRD17, ANKRD28, ANKS1A, ANXA11, ANXA2, AOPEP, AP1B1, APBB2, APPBP2, AREG, ARF1, ARFGEF3, ARHGAP26, ARID2,
ARIH1, ARK2N, ARRDC1, ARTN, ASCC1, ASTN2, ATAD2B, ATP1A4, ATP5F1E, ATP6V1G1, ATP9A, ATXN1, ATXN2, AUH, B4GALT1, BAG3, BASP1, BCAS1, BCAS3, BCAS4, BFAR, BICD1, BIRC6, BMPR1B, BRD2,
BRWD1, CACNA1D, CALM1, CALM2, CAMK1D, CAND1, CAPN8, CAPN9, CCAR1, CCN5, CCND1, CCSER2, CCT3, CDH18, CDK19, CDPF1, CEMIP2, CENPE, CEP290, CERT1, CHD1, CLASP1, CLASP2, CLCN3, CLSTN1,
COL5A1, COP1, COPA, COX6C, CPA6, CPSF6, CRADD, CREBBP, CRYBG1, CSDE1, CSTPP1, CTBP2, CTCF, CTNNA1, CUX1, CYP1B1, DAAM1, DCAF6, DCDC2, DCTN4, DCUN1D1, DDHD1, DDIT4, DENND1A, DIAPH1,
DLG5, DMXL2, DNAJC10, DNMBP, DOCK5, DOCK7, DOP1A, DRAM1, DSPP, DTNA, DTNB, EDN1, EEIG1, EFCAB14, EHMT1, EIF4B, EIF4G3, ELAPOR1, ENO1, ENOX2, EPB41L1, EPB41L5, EPC1, EPHA4, ERC1,
ERC2, ERCC1, ERRFI1, EXOC4, EXOC6B, EXOSC5, FAM107B, FARP1, FASN, FBP1, FBXO11, FBXO22, FBXW7, FGF13, FIGN, FKBP15, FLNA, FLNB, FNBP1, FOXO1, FOXO3, FRS2, FUT8, FXYD3, GAN,
GDF15, GLCCI1, GLDN, GLRA3, GOLGA8B, GOLM2, GPD2, GPRC5A, GRHL2, GSE1, GTF2F2, GTF3C4, GULP1, HECTD1, HECW2, HERC4, HIF1A, HNRNPC, HNRNPU, HOOK2, HPCAL1, HS6ST3, HTATSF1, IDI1, IER3,
IER5L, IGF1R, IGFBP5, IGSF1, IMMP2L, IMMT, INPP4B, INVS, IQGAP1, IREB2, ITCH, ITGA2, ITGB5, ITGB6, ITSN2, JARID2, JMY, JTB, KIAA1549, KIDINS220, KIF13B, KLF6, KLHL5, KMT2C, KPNA6,
KRT18, KRT19, KRT80, KSR2, KTN1, LAPTM4A, LARGE1, LARP4, LARP4B, LCOR, LDLRAD4, LEPROT, LGALS3, LMCD1, LPGAT1, LPP, LUC7L, LUC7L3, MACO1, MACROD1, MACROH2A1, MALRD1, MAN2A1, MAP4, MAP4K4,
MAVS, MB21D2, MBD5, MCC, MDGA2, MDM2, MED13, MED13L, MGAT5, MLEC, MLPH, MRPL13, MRTFA, MSH3, MTPN, MTX2, MXD1, MYCBP2, MYH14, MYO1B, MYT1, N4BP3, NAA15, NALF1, NAV1,
NBEA, NBEAL1, NCOR1, NEDD9, NELL2, NFE2L2, NHP2, NHS, NIN, NKTR, NOC2L, NR6A1, NRP1, NUAK1, NUSAP1, NXNL2, OAZ1, OGA, OGDH, OSBPL10, PABPC1, PACS1, PALS1, PARD3B, PAWR,
PAXBP1, PBX1, PCNX4, PDCD4, PDE8A, PERP, PHACTR2, PHACTR4, PHF14, PIAS1, PIK3R1, PITRM1, PLCXD3, PLIN3, PMEPA1, PODXL, POLR1A, POTEF, PPIA, PPIG, PPM1A, PPM1D, PPP1R10, PPP1R13B, PPP2R2A,
PPP3CB, PRDM2, PRDX5, PRICKLE2, PRPF38B, PRRC2C, PSD3, PSMD6, PSME4, PTBP3, PTK2, PTPN12, PTPRE, PTPRG, PTPRK, R3HDM1, RAB40C, RACK1, RAD23B, RALGAPA1, RALGPS2, RBM25, RBM33, RBM8A, RBMS1,
RDX, RERE, REST, REV1, RGS6, RHOA, RHOBTB3, RHPN2, RMND1, RMND5B, RNF10, RNF19A, RNF223, RNMT, ROCK2, RPL14, RPL19, RPL22, RPL23, RPL3, RPL7, RPL7L1, RPS10, RPS17, RPS19,
RPS20, RPS24, RPS8, RRP12, RSL24D1, RSPH3, RUNX1, RYBP, RYK, S100A11, SAMD12, SCAF11, SCAMP1, SCFD1, SCUBE2, SDK1, SEC23A, SEC61A1, SELENOT, SEMA3F, SEPTIN9, SERF2, SERINC5, SERP1, SETD2,
SF3B1, SFTPA2, SIPA1L1, SKIL, SKP1, SLC12A2, SLC13A3, SLC19A2, SLC20A2, SLC22A5, SLC37A1, SLC38A1, SLC38A2, SLC3A2, SLC4A7, SLC7A5, SLMAP, SMAD3, SMARCB1, SMG6, SNX13, SON, SOS2, SOX4, SPATS2L,
SPRED2, SPTBN1, SPTSSB, SRRM2, SSBP2, SSBP3, SSR1, ST3GAL1, ST8SIA6, STC2, STK10, STK38, STK40, STXBP4, STYX, SULF2, SUPT3H, SUSD6, SVIL, SYNGAP1, SYTL2, TANC2, TAOK3, TAX1BP1, TBC1D5,
TCF12, TES, TFAP2C, TFF1, THBS1, TIMP3, TJP1, TKT, TLE5, TM9SF2, TM9SF3, TM9SF4, TMBIM6, TMOD3, TMTC2, TNFRSF11B, TNFRSF12A, TNKS, TOGARAM1, TP53, TPI1, TRAF3, TRAFD1, TRIM26, TRIP12,
TRPM7, TSC22D1, TSC22D2, TSPAN15, TTC3, TTC39A, TUBA1C, TXNRD1, UBC, UBE2G2, UBE2H, UBL3, UBL4A, UBR4, VCP, VGLL4, VMP1, VPS72, WAPL, WASF2, WDR20, WDR33, WDR45B, WEE1, WIPI2,
WTAP, WWC3, WWP1, XIAP, XKR6, XPC, YWHAZ, YY1, ZC3H13, ZCCHC7, ZFHX3, ZFP64, ZFR, ZHX2, ZMYM2, ZMYND8, ZNF124, ZNF217, ZNF335, ZNF609, ZNRF1, ZRANB3, ZZZ3

Down-regulated or lower (500):
ACACA, NOP58, FNDC3B, VKORC1, ZNF718, ATXN7L1, LRRFIP2, MFSD12, DSCAM, USP9X, RNF168, OST4, MAML3, PSMF1, CCDC47, CHLSN, ZNF91, CALCR, RPS16, SUCLG2, ABHD18, KATNIP, RRM2, PARN, TUBD1,
RPL32, MAP4K5, RRBP1, MARK4, CCSER1, EIF2AK2, CTNNA3, CIAO1, RNF150, ACSL3, NFX1, GOLGA2, USP32, CD151, LMNA, PLCB1, EPN2, CSAD, CCDC57, DCAF1, NEO1, PAPSS2, SH3D19, PDIA6, TRAP1,
TESK2, VAV2, DDTL, PRKCE, NACC1, RPLP0, PCED1B, TMEM164, SP100, STIL, IDH2, ZFAND3, APP, SCAPER, RPL28, MTR, FCHSD2, OIP5, DIP2B, LMAN2, IFI6, CA12, GPHN, PCGF3, MAP3K5,
AGR2, LARP1B, PPP6R3, FBXL19, MECP2, ANKIB1, SYNGR2, SCD, RPRD1A, INSIG1, RSRC1, SPTAN1, ATP2B1, ADCY1, CERS2, KYNU, TNRC18, STIP1, KCMF1, TET2, PRLR, IFIH1, GEMIN5, CFDP1, PFN1,
CTNND2, PXDN, SHISA9, ACTN4, RBM39, RPS14, FOXP1, CDC42SE2, SRGAP2, ATP5F1B, PRIM2, ZSWIM6, RTN4, ETF1, DGKH, RFWD3, EVL, FAU, TBC1D12, TRIM33, MAP7, LMBR1, TCF7L2, FBXO34, BRI3BP,
SLC39A6, DOCK1, SMCHD1, CCNI, SRPK2, GFPT1, CCNT1, BRCA1, ATP11C, RPS5, NLK, ATL2, DLG1, EMP2, SUPT16H, CDV3, THADA, PMP22, EPHA6, RPLP1, SMYD3, XRCC6, BLM, AGO2, MKLN1,
RASSF8, GNGT1, ASAP1, RAB6A, UVRAG, BRIP1, SCYL2, SLC4A10, PARD3, AKAP8, SAMD1, TMTC3, UBP1, VPS13D, TOM1L2, WDFY2, IQANK1, BMPR2, KNTC1, ISG15, NDUFS8, BPTF, SPTLC2, DIAPH2, VAPB,
CARNMT1, EHBP1, ATAD2, MKI67, GOLGA4, SLC24A3, NSD2, ANAPC5, CEP350, MAST4, PIGB, ST6GALNAC2, PHPT1, BLTP1, HERC6, GON4L, CHEK2, WDHD1, IFI27, ATP8B1, ASXL2, ELP2, CDC42BPB, RAD51B, RBM10,
CALR, MCM7, SLC9A1, LCLAT1, ZNF704, CENPB, HSDL2, MAGT1, CANX, SCARB2, MACF1, BTBD9, TACC3, CDT1, INTS6, CXXC5, PHYKPL, PBX3, TPM4, PRPF3, UBE3C, LMTK2, KRT8, DNA2, P4HB,
ATXN10, MZT2B, PIP5K1A, LLGL2, COX6A1, DIDO1, GRN, SYCP2, SYMPK, CNKSR3, RPL30, SNRPD2, PIP4K2A, SEMA3C, PARP14, FERMT2, NUP160, DGKZ, TOM1L1, BICRAL, ATG7, PRXL2A, MBTD1, CSE1L, PITPNC1,
CENPP, BTN3A3, CDK13, KANK2, ARID1B, GFRA1, RPS11, TMEM64, TMCC1, XYLT1, CMC2, NR2F2, ACTG1, NBAS, SPIDR, PITPNA, GART, TATDN1, FANCD2, KPNB1, TENT4A, STAT3, EEF1D, SAPCD2, E2F1,
ITGB4, NFATC2IP, ASCC2, PTPN18, MPG, ATG4B, TOP3A, HUWE1, PARD6B, SYNE2, MED12L, PPM1G, ZSWIM5, GEN1, SEC11A, ITPK1, AARS1, MYBL2, CLN6, FRMD5, SUGP2, RPS4X, RBM4, PKP4, UNK,
RTN3, MCU, GNAQ, UGDH, TAPBP, TRIR, CLPX, ELK4, ARHGAP11B, FAM177A1, FCHO2, PIKFYVE, DDX42, UBA2, GATA3, SLC25A21, GCC2, SRPK1, NHSL1, TPT1, PRPF40A, STK24, PI4KA, GRTP1, ESYT1,
LNPEP, SLC7A2, ABTB2, STAT1, HNRNPUL1, TRPS1, RIGI, PLXNA4, PPIB, SLC39A11, HACD3, HMCN1, BTBD1, HSP90AA1, ZNF385B, COG4, KDM2A, MPP2, MYBBP1A, MAP3K1, TBCD, TPST1, DIS3L, TMEM181, ERG28,
HS3ST3A1, PCBP3, SNRNP200, CTSD, TRIM25, DNAJC1, PCBD2, NPC1, MNAT1, MARCHF6, GXYLT1, PRKDC, GAB2, EIF5AL1, SSR3, KDELR2, PKM, FLOT2, MAML2, PHKB, TUBA1B, FANCC, TRAPPC9, RAB31, MTDH,
ASH1L, SKA2, AKAP9, NRG3, ARSG, NEBL, TMEM165, NOP56, FOXK1, RPS29, YAP1, TRAM1, SENP7, FZR1, PAFAH1B1, CADPS2, ATRAID, ESR1, NDUFS1, RSBN1L, TRIM56, NME3, PDS5B, DEGS2, UTRN,
LGALS3BP, DHDDS, ORC4, DNAJC5, MUSK, ZBTB35, ANKS1B, PPP1CA, GMPS, EEA1, NRCAM, SYT1, UBE2M, PRKAR1B, TBC1D9, RPS9, FANCA, HELZ2, AMBRA1, LOC112694756, FKBP5, KIAA1958, BAG6, TRAPPC13, GPC6,
WAC, PCDH7, TAOK1, RABGAP1L, GNAS, TM2D1, LRP10, RCOR1, BAZ1A, GLG1, SIDT1, HSP90B1, TLK2, DAD1, TEAD1, AGFG1, UBR3, LRRFIP1, TPM3, ZC3HAV1, ZNRF3, PRSS23, GAPDH, NCOA3, DMAC2L,
DYNC1H1, ATP8A2, TMEM223, SACK1B, MCM10, CHCHD3, LDLR, EPS8, BMP7, NOSIP, FREM2, AUTS2, RHEB, RABEP1, NOTCH3, FANCI, CHD9, DHCR7, PTGES2, ADAM10, HLTF, PRPF8, SERPINA3, SERGEF, NECAB1,
SLC44A2, STMN1, RTN4RL1, PIGL, NDUFAF6, HIPK1, TTC27, GALNT6, SMIM44, POLE2, WWOX, THRB, CACNG4, SP3, CD81, SRMS, PPP2R5A, UEVLD, RBFOX2, IFNAR1, KARS1, VPS13B, TOPBP1, GRB2, RPS21
